# GSE202434,GSE202438 2 V 0 TALAZOPARIB HUMAN

Organism: Homo sapiens
Source: Enrichr library RummaGEO DrugPerturbations 2025
Set type: genes differentially expressed after treatment with a drug or compound
Resource: https://rummageo.com/

Up-regulated or higher (488):
ABCF3, ACOT13, ACOX1, ACTL6A, AHDC1, AKR1C3, ALCAM, ALG12, ALKBH7, ALOX5, ALX1, ANKRD33B, ANO1, ANXA3, AP1S3, APH1A, APIP, ARAP3, ARFGAP2, ARHGEF10, ARL4D, ASXL1, ATP5F1C, ATRAID, AURKB,
B9D1, BACC1, BAIAP2, BAIAP3, BASP1, BICDL2, BIRC5, BLVRB, BNC1, BRD3, BTBD2, BTBD9, C1orf116, C6orf132, CABYR, CAPRIN1, CAPZB, CARHSP1, CASP6, CAVIN3, CBLN1, CBX6, CCDC120, CCDC85A, CCNA2,
CCNI, CCNY, CD59, CDC42BPG, CDIN1, CDK2AP2, CDKN2C, CEP131, CHEK2, CHMP1A, CHMP2A, CHRAC1, CHST14, CHTF8, CLN3, CLNS1A, CMIP, CMTR1, CNN2, CNPY3, COMMD7, CORO2A, CRKL, CTC1, CTDSP1,
CTNNB1, CTNNBIP1, CTSF, CTSH, CUEDC2, CUX1, CYRIB, DCAF7, DDR1, DECR1, DERA, DGCR2, DHRS3, DHRS7, DHX36, DHX57, DIAPH3, DLK2, DNPH1, DPEP2, DPRX, DSG2, DUT, DYNC2I2, E2F8,
EBAG9, EDN1, EFNA4, EGR1, EHD2, EHMT2, EIF2A, EIF2AK1, EIF3E, ELF3, ELFN2, ELOVL4, EMC2, EMC6, EML2, EMP1, ENTPD2, EPHB3, ERBB2, ERLIN1, ERP29, ETNK2, ETS2, EXD2, FAAP100,
FAM111A, FAM111B, FAM131C, FAM220A, FAM53B, FARP1, FBXW9, FERMT1, FLRT2, FN3K, FOSL2, FOXK1, FOXO3, FUT3, FXR1, GABARAP, GALNT3, GAS6, GDE1, GDI2, GGCX, GLG1, GMNN, GNPTG, GOLGA2,
GPN1, GPNMB, GPR108, GPR19, GPX4, GRIN2D, GRN, GSTA4, GTF2I, H1-2, H2AC6, H2BC4, H2BC9, HACL2, HCFC1R1, HDGFL2, HEBP1, HECA, HELLS, HLA-E, HMGN2, HNRNPA0, HNRNPA3, HNRNPH3, HOXD4,
HPS6, HS3ST3A1, HS3ST3B1, HS3ST6, HSP90B1, ICMT, IFT22, IGF2BP2, IL17RE, ILRUN, INPP5A, ITGA6, JAG2, JOSD1, JPT1, KCNJ15, KDF1, KDM2A, KDSR, KIAA0930, KIF13A, KIF1B, KIF3B, KIFC1, KLF5,
KLHDC3, KLK9, KREMEN1, KRT7, LAMP1, LASP1, LDOC1, LFNG, LLGL1, LLGL2, LMNB2, LSR, LTBP4, M6PR, MAB21L1, MACC1, MAGED4, MAGT1, MAN2B1, MAOA, MAP7, MARCHF8, MARK1, MARVELD1, MARVELD2,
MARVELD3, MBOAT1, MCC, MCM3, MCM5, MCM6, MEAK7, MED30, MED4, MEGF6, METAP1, METTL23, MLH1, MMP13, MMP2, MPC2, MPV17, MRPL51, MRPS16, MSH6, MSL2, MST1R, MYCL, MYO1B, MYO1E,
MYO5B, N4BP2L1, NAA60, NADK, NAGA, NAGK, NAIF1, NAT14, NATD1, NCAPD2, NCAPG, NDRG1, NDUFA10, NHSL3, NIBAN1, NID1, NIT2, NLGN4X, NLRP2B, NOTCH3, NPBWR1, NPEPPS, NPHP4, NR1H2, NRBP1,
NT5DC1, OST4, P2RY2, P4HB, PABPC1, PACSIN3, PAFAH1B1, PALM, PAQR7, PARK7, PAX6, PCBP1, PCDHA6, PCYT1A, PDGFA, PDIA3, PER3, PEX14, PHC1, PHEX, PHF13, PIGQ, PKIA, PLAAT3, PLCB3,
PLEKHF1, PLEKHM2, PLPBP, PLPP2, PLRG1, PMEPA1, POLDIP3, PPARD, PPDPF, PPIL1, PPP1R13L, PPP2R3A, PPP2R5D, PRAME, PRIMA1, PRKCA, PRKD2, PRSS22, PSD4, PSMG3, PTCH1, PTGFRN, PTK7, PTPN13, PWWP3A,
PYCARD, PYGO2, R3HDM4, RAB17, RAB1B, RAB7A, RAD23A, RAD51, RAP2B, RASSF3, RBM23, RBM4, RCCD1, RCN3, REEP4, RER1, RETSAT, RGL2, RGS9BP, RHOV, RIPK4, RNASE12, RNF168, RNF26, RNF44,
RNPEPL1, ROGDI, RPRD2, RPS6KA1, RPUSD3, RRAS, RSRC1, RTF1, RTL10, RXRB, S100A11, SCAMP4, SCEL, SDHD, SELENON, SEPTIN3, SERINC5, SERPINB2, SERPINB6, SH2D3A, SH3D19, SH3PXD2A, SIRT5, SLC1A6, SLC25A1,
SLC2A1, SLC38A10, SLC39A7, SLC44A2, SLC7A1, SLK, SMARCD2, SMC4, SMOX, SNAPIN, SNX12, SNX17, SORD, SOWAHB, SOX17, SOX4, SP2, SPART, SPINT1, SPINT2, SPPL3, SRRM3, SSBP3, ST13, STAP2,
STX5, SUDS3, SWAP70, SYT14, SYTL3, SZRD1, TALDO1, TAPBP, TAX1BP3, TBC1D1, TBC1D2, TCF19, TCF25, TEAD3, TFAP2C, TFCP2L1, THOC6, TIAM1, TIMP2, TIMP3, TK1, TLE2, TLE5, TM9SF4, TMCC1,
TMEM117, TMEM134, TMEM14B, TNFRSF1A, TNK1, TNNT3, TOP1MT, TOX2, TP53I13, TPD52L1, TPMT, TPP2, TRAF7, TRAPPC1, TRDN, TRIM16, TRIM26, TRIM44, TRIOBP, TRIP10, TRPV4, TSPAN14, TTC7A, TTYH3, TUBGCP3,
UBALD2, UBE2L3, UBE4B, UBXN6, UCHL1, ULK1, UNC5B, UNC93B1, UNG, UNK, UPK3BL1, USP48, USP5, USP6NL, VARS2, VPS37C, VPS51, WDR76, WIPI2, WNT7B, WWP2, XBP1, ZBED4, ZBTB9, ZDHHC5,
ZDHHC9, ZFP36, ZFP36L1, ZMYND11, ZNF274, ZNF324, ZNF385A, ZNF395, ZNF446, ZNF518B, ZNF675, ZNF837, ZYG11A

Down-regulated or lower (370):
NEMP1, PROCR, DNAJB6, UGT1A7, COL6A1, CSF1, GALNT9, STEAP1, GDF15, FOXRED1, LAMP5, LYZ, NES, INTS13, TRIB2, RTCA, DPYD, LRTM2, CACNA2D1, SLC12A8, STEAP2, ARIH2, ST3GAL5, MUC12, SLC12A2,
SPOCD1, ARHGAP36, MCOLN2, SUGP2, VMP1, MTG2, RORB, LRP8, PODXL, ITGA1, NRAS, SPINK4, RBM3, PTGS2, MCAM, MPV17L, GLRX2, TOP1, SLC4A2, ADGRE2, HSFX2, ZBTB47, ABCA1, GRAMD1B, KIF16B,
SH2B3, SERPINB9, ADPGK, FAR2, RNF24, GRAMD1A, RGS1, PCGF3, ITGA5, TMX3, MAP3K5, IL6, ADAMTS15, SLTM, SIPA1L2, ZNF625, TNFRSF11B, ANKRD1, CPNE8, KIF21A, NPC1, FASTKD2, C1orf52, FAM167A, HSD11B1,
STMN3, CYP2R1, ADAMTS6, B4GALT5, CSGALNACT1, FAM216A, CUL1, DYRK3, FERMT2, LXN, GPAM, SINHCAF, RCAN1, HAO1, ELL2, OXSR1, SERPINA5, NRSN2, CEP170, BDKRB2, ANXA10, WDCP, RAB27B, ATP2B4, ENTPD4,
CMKLR1, PLOD2, TFB2M, ZNF692, MYRF, FAIM2, AVL9, PRSS2, ZEB2, PON2, RASSF3, ITGA2, ZNF146, GRB10, COMMD10, PTBP2, PLAUR, IKBIP, BMP7, LOXL2, FNBP1, RP9, ACSL4, RAP1B, RASGRP3,
XIRP1, CD274, MUC13, TLR4, MTRF1L, COPS2, CD55, BLTP3B, NR1H4, ERRFI1, WDR35, NDUFA2, SPRED1, LHFPL2, PCDHGA5, ZMYND8, CREBZF, LARP4, ASIC2, SEL1L3, SH3KBP1, P4HTM, A2M, ADCY1, TNS2,
JAG1, SERPINH1, GFPT2, NEU4, ZNF175, SLC4A11, TBC1D3D, INHBA, GPCPD1, STAMBPL1, LIFR, NAAA, KIF2A, AZIN2, SH3BP2, UACA, BDKRB1, COL5A3, ZC3H12A, FGG, PTGER2, TSPAN3, POC1B, AQP9, CHPF2,
NAV3, PRNP, CIBAR1, HS6ST3, OTULINL, PTPRH, CHKA, RASSF8, FKBP11, MCM8, ADGRB1, ZNF697, ZMPSTE24, RHEB, ERCC2, MRC2, RGS2, SGTB, SMC6, NEK9, GNL3, CDCA2, SEMA3A, CNIH3, PTPRE,
UQCC1, GNG4, HSD17B4, NPAS2, IRAK2, WDR3, SOCS6, CCNL1, TRABD2A, PAPPA, IL6ST, HDX, THBD, IRGQ, ANTXR2, SLC41A1, EPDR1, SLC23A1, BIRC3, TGFBR2, STRA6, FGF13, LRRN1, MYADM, SLC16A6,
PHLDA1, TBL1X, ADGRL2, DMXL2, HLA-DRB5, PON1, BAZ1A, PRTFDC1, RNF144A, HLA-DRA, ZBTB18, RASSF1, FAM53C, GGT5, CLDN12, PAQR5, PTCD3, HIVEP2, CEMIP, NDP, SGK1, SLC7A2, ARRDC4, MFSD2A, SPRY1,
PSD3, SATB2, DCTN5, ATP2B1, PHLPP2, DPYSL3, MOSPD1, BCL2L2, TMEM132A, CHD1, VWA5A, WLS, SLC9A7, CDCP1, CAPRIN2, DCP1A, EREG, TNFRSF10B, STC1, SLC17A9, OSMR, PLTP, IDS, MYSM1, CCL2,
CLEC1B, CREB3L1, MDK, PRICKLE2, APCDD1L, RALA, PXMP2, CREB3L3, TAF13, SNRPB2, SECISBP2L, GLIPR1, MCFD2, F2RL1, RNASE7, BST2, SPRY2, PPARGC1A, COA7, PLCB1, NFKBIZ, STRIP2, PNISR, CPNE7, PRPF38B,
CCDC14, RBM39, WIPF1, CMTM3, CFLAR, UGGT1, GCNA, DNMBP, TNNC1, AXL, ETF1, ARHGAP31, TFF3, DOCK11, STX1A, LAMA4, KDM3A, SPANXA2, EIF3M, CXCL5, PDE12, LGALS12, PECAM1, SMOX, PDCD1LG2,
GLDN, GSTM1, SULF2, SMIM3, FKBP10, ADORA1, PACC1, ARHGAP18, SNAPC1, TPCN1, CNTLN, DOCK7, DENND5A, TSHZ2, HENMT1, ABCD1, BHLHA15, IFI16, PMAIP1, FAM133B, KRR1, ZNF239, PLEKHA4, S1PR3, FASTKD5,
HYI, SERPINA3, TNFSF15, OSTM1, TMX4, DNAJC22, HIF1A, SYN1, SLC30A1, FBLL1, PDE4D, MAPK6, CST4, CDKN2A, LTBP1, KIRREL1, RNASEH1, ABCA3, CHST1, FBXO41

Study: GSE202434, GSE202438
